PRKCE knockdown 96h HCC515
Homo sapiens, Enrichr library L1000 Kinase and GPCR Perturbations

Set type: genes differentially expressed after knockdown, knockout, mutation or overexpression of the named gene
Resource: https://clue.io/

Up-regulated or higher (300):
ACRV1, RHBDD3, MUC7, NFKB2, PTK6, RIOK2, PTDSS2, GPKOW, CEP72, FBXL8, BAK1, NEK11, TNFRSF14, RPS17, MAD1L1, RAD9A, TPD52L2, NUP37, STXBP1, CASP2, C3orf18, ZNF282, MCPH1, RMDN3, UPF3A,
TUBGCP2, BAIAP2L2, NOTCH3, MEST, RIN3, BDKRB2, PPP2R5B, CALML3, SEMA4A, SLC25A17, RSBN1, HOOK2, STIL, TCF20, CSNK1D, SLC12A7, SCYL3, HMG20B, RIC8B, RPL3, ANKMY1, SGCB, NELFCD, SNRPA, SPTBN5,
MTNR1A, GPX5, NALF2, AKAP17A, TBX21, FGF21, NOP2, FKSG49, ZDHHC4, KCNE2, ACTB, RIGI, SLC49A3, STX6, RPS13, GNA15, SLC2A11, ANO3, RAB11FIP1, UST, CENPI, HIF1AN, OLIG2, TMEM238L, KLHL35,
SWAP70, KRT13, NELFA, STATH, CCT5, HIP1R, DIDO1, TOP3A, FOXN1, SMAD4, SUGP1, VARS1, PUS3, SPATA6, LRRC42, RNPEPL1, SARS1, RPS6KA1, GAL3ST4, SH2B1, DKFZP434C153, ZNF205-AS1, ZNF140, DFFB, BMAL2,
CAMKK2, BMP10, TMCO6, NUDT13, REST, SLC1A5, ESRP2, SLIT3, MIR9-1HG, CA5B, LAIR1, TEAD3, ABCA7, LOC155060, TRPC4AP, INPP5B, RFX5, DDX60, GNG13, CENPO, SARS2, USP33, LARP7, RWDD2A, TAS2R4,
LOC79015, UNC5C, RBM22, IQCK, RACK1, EEF2, EIF5B, ATP8B2, COX7C, PRF1, MSL3, ZNF335, TRMT1L, ULK2, KIF4A, PLAUR, PRDM13, ENDOU, PPP2R2D, MMP3, MRGBP, TAF6, SUPT6H, OR2B6, GIMAP6,
PABPC1, TBL3, NEK3, TERF2, SOCS3, LSR, DNAI7, FDFT1, MED16, RARB, RPL10L, POLR1HASP, VCX2, ZMYM1, COX15, C5orf22, POLG, UBFD1, PSD4, C14ORF56, GAS2L1, CHRM3, PARPBP, CDCA4, QSER1,
ITGB4, TRAPPC6A, SKP2, ACIN1, BMP2, IFNA21, PHACTR4, TCFL5, PNLIPRP1, XPO7, NAA80, APEH, FAN1, LINC00474, ADAM18, REG1CP, FAM114A2, PODNL1, MVD, RNF123, SORBS3, CCDC9, TMEM267, ZNF343, KSR1,
WDR5B, CPT1A, ZNF197, ZBTB48, NAA10, TACC2, HOMER2, RBM3, RPS3A, TM4SF5, HTRA2, OMG, NHERF1, EPB41L4A, RNF216, RPA1, SRGAP2, HUWE1, BIN3-IT1, RC3H2, SRSF10, PYCR3, ZKSCAN5, PARP3, MECOM,
RNASEH2A, NEIL3, MOCS3, TMEM80, MICB, AP2B1, CTAGE1, PHF20, AFF3, DHX29, TRIP13, PNPLA2, RGS14, B9D1, TAP2, RPS29, DOK1, MX2, UPF1, F8, ENTPD3, WHR1, HMGB3P1, THYN1, GIP,
RGS9, PCDHA2, TRAV8-3, ARFRP1, CCR7, POLR2A, PSMD4, YWHAB, ITSN1, TAS2R7, BIRC3, ZKSCAN8, PPIP5K1, TAT, DLEU2, GOSR2, DPY19L4, TRAF2, RRP12, LSG1, LOC339290, GRK1, SLC17A5, SPRR2B, HS2ST1,
DEF6, CRHR1, TTLL1, ANKLE2, THPO, UNC119, FDPS, TMEM134, POT1, SH2D3C, CCDC51, STMN3, MALT1, LRPPRC, DHX58, MYO9B, PAK4, LOC100131298, SHPK, ZNF506, FABP4, LOC729164, H1-10, RPL24, MCMBP

Down-regulated or lower (300):
AAK1, ABCA11P, ABCB11, ABCB9, ABCC9, ABCD4, ACR, ADAM20, ADI1, ADIPOR1, ADM2, ADRA1B, ADRA1D, AKR7A3, ALPI, AMHR2, ANGPTL8, ANKS1B, AOAH, AP5S1, APPL2, ARFIP1, ART1, ASCL3, ASIP,
ATP2B1, ATP2B3, ATPAF2, B3GALT4, BFSP1, BICD2, BLCAP, BMP3, C13ORF41, C3orf36, CACFD1, CACNA1B, CALM2, CBR3, CCDC82, CD58, CD63, CD8B, CDH15, CDH20, CDH9, CDHR2, CDHR5, CDK13, CDK5R2,
CDKL5, CDKN2A-AS1, CDX2, CEACAM21, CEND1, CEP57, CIITA, CLCN1, CLCN5, CNGA1, CNPY4, CNTNAP1, COL13A1, CROCCP3, CTNS, CWH43, DCAKD, DDX25, DDX31, DENND2A, DISC1, DKKL1, DLGAP2, DNAJC22, DNAJC8,
DUX4L8, EDA2R, EEF1AKMT2, ELK4, EMC3, ERO1B, EXTL1, F2RL3, FAM114A1, FAM120C, FAM168A, FLJ11710, FMO5, FOXD3, FOXE3, FOXM1, FRS3, FUT5, GAD2, GBP2, GFRA2, GGTLC2, GJB4, GJD2, GLG1,
GLMN, GLP1R, GNAI3, GNAO1, GOLT1B, GP6, GPATCH4, GRAMD2B, GRIN1, GRM1, GRM3, GTF2E2, GUCA1B, GZMH, H1-1, H3C6, HAO2, HBS1L, HDAC11, HEATR6, HOXB8, HOXD12, HPCAL4, HTR2A, HTR5A,
HUS1, HYAL4, IDH1, IGHA1, IGKV1D-8, IL37, ING2, IRGC, ITSN2, KCNA6, KCNN2, KCNQ1DN, KCNQ4, KCNS3, KHDRBS2, KIF17, KLK15, KMT2D, KRT23, KRT3, KRT8, KRT81, KRT9, KRTAP5-9, KTN1,
LFNG, LHB, LILRA4, LILRP2, LIM2, LIMK1, LINC01565, LINC01711, LMX1B, LOC100129361, LOC145678, LOC441601, LTC4S, LYPLA2P1, MAGEL2, MAP3K5, MAP6D1, MAS1, MASP1, MICAL2, MICALL2, MKRN2, MMP25, MRPL28, MT4,
MTMR10, MTMR8, MTRF1L, MTUS2, MYCNOS, MYH13, MYH15, MYOZ3, NDUFB2, NECTIN1, NECTIN3, NEU2, NEUROD4, NKG7, NME8, NPL, NR1H3, NRTN, NT5E, NVL, OLFML2B, OPN1SW, OPRL1, OR7E24, OTUD7B,
OXT, PCDHA5, PCDHB11, PDE8A, PDLIM4, PDX1, PEX3, PFKFB2, PHF2, PHF24, PHF3, PHKG1, PHLDA2, PITPNM3, PITX3, POU2F2, POU6F1, PRO2964, PRRG2, PSG4, PTPRE, PURA, RAB3D, RALA, RAP1GAP2,
RASGRF1, RASSF8, RAX, RBM5, RBMS1, REEP2, RGS13, RNF186, RPL3L, RRAS2, RRP1, S1PR2, SAT1, SCG2, SCIN, SCN4A, SEMA4G, SEMA6D, SEMA7A, SENP5, SEPTIN4, SH3TC2, SHANK1, SHH, SLC16A1,
SLC16A7, SLC25A42, SLC26A1, SLC28A2, SLC2A1, SLC35F6, SLC38A1, SLC5A4, SLC67A1-AS, SMAD6, SNAPC2, SNX5, SPMAP2, SPTLC3, STN1, STUB1, TBC1D29P, TBKBP1, TENT4A, TEX13A, TFCP2L1, THOC7, THSD7A, TNFSF15, TOPBP1,
TPSD1, TRMT61B, TRMT9B, TRPC4, TSR3, TTC38, UBE2I, UBE2J1, UBE3B, UCP3, VEZT, VGF, VPS45, VRTN, ZBTB7B, ZFP36L1, ZMYM3, ZMYM6, ZNF236, ZNF248, ZNF440, ZNF516, ZNF778, ZNRF4, ZSCAN16
